# CPC011 VCAP 24H-capsaicin-10.0

Organism: Homo sapiens
Source: Enrichr library LINCS L1000 Chem Pert
Set type: genes differentially expressed after treatment with a drug or compound
Resource: https://clue.io/

Up-regulated or higher (12):
- PPID (peptidylprolyl isomerase D)
- RASA1 (RAS p21 protein activator 1)
- ANGPT2 (angiopoietin 2)
- NFIB (nuclear factor I B)
- ITGB1BP1 (integrin subunit beta 1 binding protein 1)
- CASKIN2 (CASK interacting protein 2)
- ATXN2L (ataxin 2 like)
- METTL4 (methyltransferase 4, N6-adenosine)
- KCND3 (potassium voltage-gated channel subfamily D member 3)
- RPAP1 (RNA polymerase II associated protein 1)
- CTBP2 (C-terminal binding protein 2)
- ATP2A3 (ATPase sarcoplasmic/endoplasmic reticulum Ca2+ transporting 3)

Down-regulated or lower (17):
DENR COG7 APOE ATP6V1C1 PPP2R5D RELB NOP16 SMARCA4 DLGAP2 ZXDB DDX17 LHCGR RAB11B CD24 HMBS TIMM9 DKC1
